RS-67333
Homo sapiens, Enrichr library LINCS L1000 Chem Pert Consensus Sigs

Set type: genes differentially expressed after treatment with a drug or compound
Resource: https://maayanlab.cloud/sigcom-lincs/#/Download

Up-regulated or higher (248):
PCDH9 MACF1 PARP2 RMND1 LIMS1 MBD2 ITPR2 ACTN1 TSPAN31 CFH SNAP23 CYP2E1 ALAD GZMB AMIGO2 CUX1 DAP3 FRMD4A HIGD2A MBNL1 RBP4 TF HSD17B6 CST1 CRBN
KIF20A PTCH1 UBL3 F7 CAST GRAMD2B CD200 STMN2 MSH6 PSPC1 MRPS16 CDC5L DACH1 NR2F2 SPOCK1 SRSF1 INPP4B HACD2 AHNAK TSFM ROBO1 F5 PGRMC2 ZNF185 TMX4
MUC5AC COL5A2 ELOVL2 RHOC PPP2R5E MED13 PIAS1 CCL5 TFF1 MAL TRAPPC3 IL6ST GREB1 RBM3 GALNT10 AOPEP UGT2B28 MFSD1 GPM6B LRRFIP1 TSPYL5 PER3 GSN TNC UGP2
TEX2 ID4 QPCT ABAT TGFBI L1CAM SORL1 SFRP1 CCDC47 RNF11 SUCO PTX3 RAB29 P4HB ASAP2 ACSF2 ACTR2 CYP1B1 GUCY1A1 MELK CDH2 CNPY2 TBL1X ELOVL6 MGP
IGSF1 CARHSP1 PCP4 DAAM1 TPD52L1 SLC24A3 SLC12A2 COL10A1 EIF5B MEIS2 RAC2 TM9SF3 GPR88 HSPA2 YIPF5 SRC HP HELLS CXCL12 GALNT6 SERPINA5 EYA1 ETNPPL MMP12 GLUL
RTN1 MMP9 CRIP2 SQLE UTP14A CRISP3 PPP3CA NDUFB8 EIF5A RASA4 S100A10 NUCKS1 PSCA MICU2 NME4 ME2 NTHL1 INHBB SNAP25 RDH11 SLC27A3 TFF2 NDC80 CUEDC1 ARHGEF40
HSPG2 NR3C1 AEBP1 EFEMP1 LEPROT CTNNA1 ELP1 MAX KANK1 INPP5F SEC62 SLC26A2 RANBP2 TCN1 DCTN2 ATAD2 CETN3 MFNG ALDH1A1 KIF14 FGF13 MCTP1 MYO5C PSIP1 PENK
ADI1 CCP110 ALDH18A1 GATM MED1 NT5E SDC2 AZIN1 TXNDC9 NAP1L1 THOC2 TRPV2 IGFBP5 AK4 BEX1 FKBP5 NCAM1 TOX3 CDC50A ARPP19 BTG3 KIF5B SORBS1 HACD3 PAN2
TAC1 DEPTOR ARL3 IARS2 LRRN3 DNAJA3 CLTB GNS EIF4B CENPU PLOD2 ZHX2 SORBS2 SMARCA2 CD34 CLTC BPHL KRCC1 ATP10A SULF1 GLIPR1 CCDC85B ATRN KRT15 NT5C2
SPINK4 PDIA3 CYFIP1 LTB AKAP1 NDRG4 ESR1 ACSL5 BCAT1 CD40 KCNN4 CIAO3 PURA TM4SF5 MRTFB ADGRG6 NPY1R PDE10A STN1 SERP1 ANXA1 CEP350 COL11A1

Down-regulated or lower (245):
BIN1, CHAC1, ABHD17A, AKR1B1, EFHD2, KLHL41, PERP, MS4A1, PRDX4, MYOZ2, ECHDC3, FST, ODC1, MYH2, RRAD, CASQ1, EAF2, AKR7A2, IGFBP6, SFN, POSTN, PSMD2, HACD1, PPP1R2, CKM,
NFATC3, S100A9, CH25H, CPB1, IGF2BP3, S100A2, TMEM176B, HPCAL1, GCLM, JCHAIN, C1QB, AMPD3, SLC1A1, PTH2R, IMPA2, MAGEA12, NUP85, AKR1C2, GAL, SGCB, ID1, DMPK, HMOX1, CCL20, HMG20B,
HOPX, TSPAN7, ECM1, LPCAT1, SGK1, SCGB1A1, SEL1L3, MT1E, STK17A, SLC3A2, NES, MAGEA1, SCG5, IPO13, LTF, TOR4A, ADCY7, SERPINB9, SFTPB, KRT6A, ADARB1, NNMT, IFI6, SIK1, MYH3,
ATP2A1, RGCC, TNNI2, CIB1, PSMD10, VAMP1, MB, TNNT3, S100A8, TNNC1, COL4A5, ASS1, AKR1C3, MAGEA6, SFTPA2, PYGM, SPON2, MGAM, NR2F1, AMPD1, S100A12, CDC20, HMGCS1, MARCKSL1, MYOZ1,
ACTN2, MTRR, TMSB15A, LBH, BTG2, MCM2, ENO3, TGIF1, PFN2, KRT17, PHKA1, TNFRSF1A, G6PD, JPT1, CX3CR1, ADRB2, MTCL1, FSTL1, CA3, SLC75A1, AHCYL2, TOR3A, TPSAB1, BANK1, ATP2A2,
NKX2-2, RNF19B, ARMCX2, AKR1C1, FBXO11, LYPD3, MAGEA3, PIM2, SPATA20, SLIRP, SFTPC, MYOT, MCM5, TNNT1, COPS7A, S100A7, COL4A3, MZB1, BCL3, RYR1, FLRT3, GSTT1, SLC15A2, MYL1, KCNJ16,
MAN1C1, ITM2A, SLC7A11, TM4SF1, CSRP3, ACTA1, HOXB6, UBA1, MAMLD1, AKAP7, ATP11B, ST3GAL5, SRGN, ANKRD10, NMU, FABP7, ABCG1, RPS6KA2, TTN, LRRC17, MYBPC2, MAGEB2, CXCL14, HSPA6, IDH1,
RTN2, FASN, ARMCX6, EDEM1, PKM, MT2A, CXCL2, SLC3A1, CDKN1A, MYOM2, SCGB1D2, DENND3, TNNC2, SPATS2L, SMPX, LGALS3BP, HBB, CEMIP, COL4A6, EXT1, ARMCX3, MAP7, TPSB2, DNMT3A, IFITM2,
LY96, CDC25B, KCNJ2, ALOX5AP, VAMP2, CLCA2, UBE3C, RRAS2, UCP2, CSTA, CYP4B1, DNTTIP2, FOXF1, CD79A, ETS2, RCAN2, DKK2, TNNI1, GSTP1, BMP2, TACSTD2, SLPI, FABP5, DSP, SLC7A5,
TSC22D3, KLF11, ALOX5, POU2AF1, CDC42SE1, KRT19, SLC6A8, ID3, SELENOP, GRAMD4, MYBPC1, C1QA, KCNJ15, TGFB1, SLN, AQP3, ADA2, NR4A2, MYL2, TPM3
